Organism: Homo sapiens
Source: Enrichr library Sciplex Drug Perturbation Signatures 2025
Set type: genes differentially expressed after treatment with a drug or compound
Resource: https://jaspar.elixir.no/

Up-regulated or higher (498):
AAGAB, AARS1, AATF, ABHD2, ABHD5, ACAP2, ACSL3, ACSL4, ACTR6, ACYP2, AFMID, AHCYL1, AHI1, AIG1, AKAP11, AKT2, ANAPC16, ANGPT1, ANKRD13A, ANKRD17, ANKRD26, ANKRD27, ANKRD28, ANP32B, AP1S2,
APBA2, ARHGAP11B, ARHGAP15, ARHGAP21, ARHGAP6, ARID2, ARRB1, ASH1L, ASH2L, ASPM, ATAD2, ATAD3B, ATF6, ATG10, ATG12, ATG5, ATP11B, ATP13A3, ATP1A4, ATP9B, ATXN7L1, AVL9, BABAM2, BACH2, BIRC6,
BLTP2, BTBD9, BUB1, CAPN15, CAPRIN1, CARD11, CARS1, CASK, CBFA2T3, CCDC125, CCDC88A, CCNY, CD44, CD58, CDC14A, CDC42, CDC42SE2, CDH12, CDK1, CDK19, CDK8, CEBPZ, CEMIP2, CENPE, CENPL,
CEP83, CEP85L, CFAP161, CFDP1, CFLAR, CHAF1A, CHD6, CHML, CLASRP, CLCN3, CLIC4, CLNS1A, CLPX, CLSTN1, CLYBL, CMIP, CMTR1, CNKSR3, COP1, CORO1C, COX6B1, CPED1, CRK, CSNK1A1, CSNK1G2,
CSNK2A2, CSPP1, CTBP2, CTSB, CTSC, CTTN, CUL4A, CUX1, CYFIP1, CYP20A1, DAPK2, DCLRE1C, DDX42, DDX56, DENND4A, DGKH, DGLUCY, DHCR7, DHDDS, DHRS7B, DHX30, DHX36, DLG5, DNAH14, DOK7,
DST, DTL, DYM, E2F3, EDC3, EEF1D, EEF2, EEF2K, EIF2B3, EIF4G3, EIF4H, ELP4, EML4, ENOSF1, EPB41, EPC1, EPS15, ERC1, ERO1B, EXOC4, FAF1, FAM174B, FASN, FBXL20, FBXO22,
FDPS, FGF13, FKBP5, FLVCR1, FNDC3B, FOXK1, FOXK2, FTL, FXN, FYB1, G3BP1, GALNT15, GAN, GATA2, GATAD2B, GCLC, GDI2, GDNF, GEMIN5, GLG1, GLS2, GMPR, GNB1L, GOLGA4, GOLGA8A,
GOLM2, GORASP2, GRB10, GRB2, GSE1, GSK3B, HAUS2, HBA2, HBE1, HBG2, HEATR5B, HERC2, HIP1, HIPK2, HMBS, HNRNPA1, HNRNPUL1, HOMER1, HS2ST1, HSPG2, IMMP2L, INTS2, INTS7, IP6K1, IQGAP2,
IRAK1, KIF21A, KIF2C, KLHL36, KMT2C, KNTC1, LARP4, LATS1, LBR, LEMD3, LIN9, LMBR1, LRIG2, LRPPRC, LRRC4B, MAP1B, MARCHF6, MBTD1, MCM9, MDM4, MFSD12, MFSD2B, MGRN1, MICU1, MINK1,
MKLN1, MLLT10, MMS22L, MOB3B, MRPL48, MRPS25, MSI2, MTBP, MTDH, MTHFD1, MTHFD1L, MTOR, MUL1, MUSK, MYO9A, NASP, NBAS, NBEAL1, NBR1, NCALD, NCOA1, NDUFS1, NEK1, NEK7, NELFCD,
NEMF, NETO2, NF2, NFAT5, NFATC3, NFE2L2, NFIA, NIPA1, NIPAL3, NIPBL, NMNAT3, NOL10, NOSTRIN, NOTCH1, NPLOC4, NR2F2, NRDC, NRXN1, NSMCE2, NUCKS1, NUDT3, NUDT4, NUMA1, NUP160, NUP43,
NUP62, OSBPL5, P4HA1, PAFAH1B1, PARD3B, PCM1, PDCD6, PDE3B, PDE7A, PDLIM5, PDS5A, PDZD2, PEAK1, PFKFB4, PFKP, PHF10, PHYKPL, PIAS1, PICALM, PIK3CB, PIP4K2A, PKN3, PKP4, PLEC, PLEKHB2,
PLOD1, PNPT1, POLG2, POLR3A, POU2F1, PPARGC1B, PPM1G, PPP1R12A, PPP2CB, PPP4R2, PPP6C, PPP6R3, PRAME, PRKCA, PRKRIP1, PRKX, PRP4K, PRPF38A, PRPF38B, PRPF8, PRR16, PSMB5, PSMD5, PTBP2, PTCD3,
PTP4A2, PTPN1, PTPN12, PUM1, PUM2, QSER1, QTMAN, RAB10, RAB3GAP2, RAC2, RAD51B, RALGAPA1, RAP1B, RAP1GDS1, RBM26, RBM28, RCC2, RDX, RELCH, RERE, RFX2, RHOG, RILPL1, RLF, RNF130,
RNF24, RNF4, RORA, RPF2, RPL14, RPL28, RPL32, RPL35, RPL35A, RPLP1, RPS2, RPS6KA5, RPS6KB1, RPTOR, RRAS2, RREB1, RSF1, RUNX1, RYBP, SACK1D, SBF2, SBNO1, SCAF11, SCAMP2, SCARB1,
SCD, SCLT1, SEC31A, SEC61B, SEL1L3, SELENOF, SERBP1, SERPINB9, SF3A3, SF3B1, SFSWAP, SFTPA2, SIN3A, SIRT2, SLC19A1, SLC20A1, SLC25A12, SLC25A15, SLC25A16, SLC25A37, SLC30A5, SLC35G2, SLC38A2, SLCO2B1, SLF1,
SMARCC1, SMG6, SMG7, SMIM8, SMYD3, SNX29, SNX6, SOS1, SPATS2, SPECC1, SPIRE1, SPPL2A, SQSTM1, SRSF4, SSBP1, ST3GAL2, ST7L, ST8SIA6, STAT5A, STIL, STK38, STON2, STRBP, STXBP3, STXBP5,
TAOK3, TASOR, TBCE, TBL1X, TCF12, TCF25, TET3, TFB1M, TFDP2, TFPI, TFR2, TFRC, TGFB1, THOC2, THRB, TLE5, TMBIM4, TMC6, TMEM135, TMEM222, TMEM59, TMEM69, TNPO2, TOP1, TOP6BL,
TP53RK, TPD52L1, TRIM56, TRIP12, TTF1, TUBD1, TUT4, TWSG1, TXNDC12, TYW1, UBC, UBE2E1, UBE2I, UBE2K, UBE2L3, UBE3C, UBE3D, UGCG, UPF2, USP21, VIRMA, VPS26A, WDFY1, WDR27, WDR4,
WDR41, WNT5B, WSB1, XPO6, XRCC3, YDJC, YES1, YIF1B, YME1L1, YY1, ZDHHC14, ZFR, ZMYND8, ZNF106, ZNF143, ZNF346, ZNF426, ZNF562, ZNF586, ZNF609, ZNF638, ZNFX1, ZZZ3

Down-regulated or lower (499):
AAK1, ABCC1, ABCC5, ABHD3, ABI1, ABL2, ABO, ACACA, ACIN1, ACSM3, ACTN4, ACTR2, ADAMTS3, ADGRB3, AFDN, AKAP9, ALDH1A2, ALKBH5, AMPD3, ANK3, ANKLE2, ANKRD11, ANKRD12, ANTXR2, AP1G1,
AP3B1, AP3M1, API5, APPBP2, APRT, AQR, ARID1B, ARIH2, ARL15, ARL5A, ASAP3, ASPH, ATAD2B, ATF7IP2, ATL3, ATP5F1B, ATP5MC2, BAZ1A, BCL2L1, BCOR, BICD1, BLTP1, BMP2K, BPTF, BRAF,
BRK1, BRWD1, BZW2, CALU, CANX, CAPN2, CAPN7, CBFA2T2, CBL, CCAR1, CCDC57, CCT3, CCT6A, CDCA2, CDKAL1, CDR2, CDYL, CELF1, CELF2, CEP295, CERT1, CHD4, CHST11, CLINT1, CLOCK,
CLPTM1, CLTC, CMTM4, CNIH3, CNOT4, COASY, COMT, COPE, CPEB1, CREB3L2, CRLF3, CSE1L, CSNK1G3, CTSD, CUL2, CUL3, CYBA, DAPK1, DCP2, DDX24, DDX50, DENND1A, DHFR, DHX37, DIAPH3,
DIDO1, DMD, DNAJB6, DNAJC1, DNAJC10, DNAJC9, DNPEP, DOCK11, DOCK8, DOCK9, DROSHA, DSG2, DSTYK, DTNBP1, DYNC1H1, DYNC2I1, EDARADD, EIF3I, EIF3M, EIF4G2, ELF2, ELOF1, ELOVL6, ENO1, ENOX2,
ERI3, ESRRB, ESYT2, ETF1, ETNK1, ETV6, EXT2, EYA3, EZH2, EZR, F8, FAF2, FAM120B, FAM135A, FAM13A, FAM13B, FAM168B, FAM222B, FANCI, FAR1, FARS2, FBXL13, FBXO11, FBXO42, FBXW7,
FCHSD2, FER, FHIT, FLNA, FLOT1, FNBP4, FNDC3A, FOXP1, FUCA2, FUS, FXR1, GAB2, GABRE, GALNT11, GAPDH, GAPVD1, GART, GATA1, GATAD2A, GCC2, GFPT1, GIPR, GLUL, GNAQ, GNGT1,
GNPDA1, GON4L, GPATCH8, GPBP1, GPC5, GPC6, GPHRA, GRAMD1A, GSR, GTF2I, H1-10, H2AC6, H4C8, HM13, HMBOX1, HNRNPLL, HNRNPR, HNRNPU, HSP90AB1, HSP90B1, HSPA4, HSPA5, IARS2, IDE, INO80,
IPO9, IQCK, IQGAP1, ITCH, ITGA5, ITPR1, KANSL1, KAZN, KCTD20, KDELR2, KDM3B, KDM5A, KDM5B, KEL, KHSRP, KIAA0319L, KIAA1958, KIF13A, KLHDC10, KMT2A, KMT5B, KRT18, KRT8, LAPTM4B, LCORL,
LIN54, LMNA, LNPK, LPIN1, LRBA, LRP12, MACF1, MACROD1, MAML2, MAP2K2, MAP3K20, MAP3K3, MAP3K4, MAP3K5, MAPK1, MAPRE2, MARCHF3, MARK3, MAU2, MBD5, MBNL1, MDH2, MED12, MED13, MED13L,
MEF2C, MEIS2, METAP1, METTL8, MFN1, MLXIP, MORF4L2, MPP2, MRPS21, MRTO4, MTCL1, MTO1, MTREX, MYO18B, MYO3B, MYSM1, NACC1, NALF1, NAP1L1, NCAPD2, NCBP1, NCOA3, NCOR1, NEDD4, NEDD4L,
NGLY1, NIBAN1, NIPSNAP2, NPM1, NR2C2, NRF1, NSD2, OCIAD1, ODF2, OGDH, P4HB, PACS1, PACSIN2, PAK1IP1, PARD3, PARK7, PARN, PARVB, PCED1B, PCNT, PDE4DIP, PDIA4, PDXDC1, PDZD8, PHF12,
PHF20, PHF21A, PHF3, PHLPP1, PHTF1, PKM, PLA2G12A, PLCB1, PLCD1, PLS1, POLR1B, POLR3C, POM121, POM121C, PPA1, PPA2, PPIB, PPM1B, PPM1E, PPM1F, PPP2R2A, PPP2R2D, PRIM2, PRKCB, PRKN,
PRPF40A, PRRC2B, PSTPIP2, PTGES2, PTGFRN, PTK2, PTMS, PTPN11, PTPN2, PTPRJ, PUM3, R3HDM1, R3HDM2, RAB11FIP1, RBBP4, RBM10, RBM39, RBMX, RC3H1, RCC1, RCSD1, RELN, REV3L, RFWD3, RFX3,
RHBDD2, RHEB, RHOBTB3, RHOH, RHOT1, RNASE12, RNF111, RNF168, RNF213, RNF40, RPL15, RPL22, RPL30, RPL5, RPL7, RPL7A, RPS15, RPS19, RPS3, RPS6KC1, RSL24D1, RSRC1, RTN4, RUFY1, RUFY2,
SACK1H, SAMSN1, SCAND3, SCN9A, SCYL1, SDHC, SEC11A, SEPTIN6, SESN2, SETD2, SETX, SFMBT2, SGMS1, SHARPIN, SIL1, SIPA1L1, SLC16A1, SLC20A2, SLC25A13, SLC31A1, SLC38A1, SLC9A1, SLF2, SMAD3, SMC1A,
SMURF1, SNRNP48, SNTB2, SNX13, SON, SPIDR, SPRED2, SPTA1, SPTBN1, SPTLC2, SREK1, SRRM1, SRSF10, SSR2, ST3GAL3, STAG2, STAT5B, STEAP1B, STIM1, STMP1, STRN3, SURF6, TAC4, TAF15, TAF3,
TAMM41, TAOK1, TASOR2, TBC1D14, TBCD, TBL1XR1, TFCP2, THSD4, TIMP1, TMBIM6, TMEM181, TMEM63A, TMPO, TOMM40, TOMM70, TPP2, TPR, TRAK1, TRAPPC8, TRIM14, TRIM24, TSLIG1, TTC3, TTF2, TUBB,
TXNL1, TYK2, UBAP2, UBE2D2, UBE2D3, UBE2R2, UBE2Z, UBE3A, UBL4A, UBR4, UBR5, UGGT1, UGGT2, UIMC1, UQCC1, USP25, USP3, USP6NL, USP9X, VCL, VEZT, VPS13C, VPS35, WBP4, WDFY2,
WDFY3, WNK1, WWOX, XPO5, XRCC5, YARS1, YARS2, YTHDC2, ZBTB40, ZC3HC1, ZCCHC14, ZCCHC8, ZER1, ZFPM2, ZFYVE9, ZKSCAN1, ZMYM4, ZNF175, ZNF217, ZNF611, ZNF652, ZNRF1, ZRANB3, ZXDC

Gene set: K562 AICAR 100NM 24H
